Organism: Homo sapiens
Source: Harmonizome dataset Tahoe Therapeutics Tahoe 100M Perturbation Atlas
Set type: drug perturbation
Association: gene-drug perturbation associations by differential expression of gene following drug perturbation
Measurement: gene expression by RNA-seq

Increased expression (100):
- COL6A3 (collagen type VI alpha 3 chain)
- MYH9 (myosin heavy chain 9)
- IGFBP3 (insulin like growth factor binding protein 3)
- LOC112694756 (uncharaterized LOC112694756)
- TNIP1 (TNFAIP3 interacting protein 1)
- ITGA5 (integrin subunit alpha 5)
- MSN (moesin)
- EEF2 (eukaryotic translation elongation factor 2)
- B2M (beta-2-microglobulin)
- ZC3HAV1 (zinc finger CCCH-type containing, antiviral 1)
- MT1X (metallothionein 1X)
- HNRNPA2B1 (heterogeneous nuclear ribonucleoprotein A2/B1)
- AGAP1 (ArfGAP with GTPase domain, ankyrin repeat and PH domain 1)
- BHLHE40 (basic helix-loop-helix family member e40)
- HLA-B (major histocompatibility complex, class I, B)
- HLA-A (major histocompatibility complex, class I, A)
- TMSB10 (thymosin beta 10)
- TMSB4X (thymosin beta 4 X-linked)
- SERPINE1 (serpin family E member 1)
- NDRG1 (N-myc downstream regulated 1)
- FRMD6 (FERM domain containing 6)
- MT2A (metallothionein 2A)
- COL7A1 (collagen type VII alpha 1 chain)
- VEGFA (vascular endothelial growth factor A)
- PTMA (prothymosin alpha)
- FLNA (filamin A)
- SRRM2 (serine/arginine repetitive matrix 2)
- MAP4K4 (mitogen-activated protein kinase kinase kinase kinase 4)
- NCOR2 (nuclear receptor corepressor 2)
- SF3B1 (splicing factor 3b subunit 1)
- NUMA1 (nuclear mitotic apparatus protein 1)
- HERPUD1 (homocysteine inducible ER protein with ubiquitin like domain 1)
- NONO (non-POU domain containing octamer binding)
- HLA-C (major histocompatibility complex, class I, C)
- TPM3 (tropomyosin 3)
- SUN1 (Sad1 and UNC84 domain containing 1)
- EFNA5 (ephrin A5)
- HNRNPA1 (heterogeneous nuclear ribonucleoprotein A1)
- SPOCK1 (SPARC (osteonectin), cwcv and kazal like domains proteoglycan 1)
- EFHD2 (EF-hand domain family member D2)
- NALF1 (NALCN channel auxiliary factor 1)
- MACF1 (microtubule actin crosslinking factor 1)
- FTH1 (ferritin heavy chain 1)
- MTHFD2 (methylenetetrahydrofolate dehydrogenase (NADP+ dependent) 2, methenyltetrahydrofolate cyclohydrolase)
- APOL2 (apolipoprotein L2)
- PRKCA (protein kinase C alpha)
- MAP1B (microtubule associated protein 1B)
- PHF14 (PHD finger protein 14)
- TNRC6A (trinucleotide repeat containing adaptor 6A)
- RPS8 (ribosomal protein S8)
- HSPA9 (heat shock protein family A (Hsp70) member 9)
- VDAC1 (voltage dependent anion channel 1)
- STEAP3 (STEAP3 metalloreductase)
- SERINC3 (serine incorporator 3)
- PFKFB3 (6-phosphofructo-2-kinase/fructose-2,6-biphosphatase 3)
- PFKP (phosphofructokinase, platelet)
- GPC6 (glypican 6)
- HNRNPH1 (heterogeneous nuclear ribonucleoprotein H1)
- GOLGB1 (golgin B1)
- RPL23 (ribosomal protein L23)
- PTN (pleiotrophin)
- DDIT4 (DNA damage inducible transcript 4)
- PARD3 (par-3 family cell polarity regulator)
- GOLT1B (golgi transport 1B)
- SMTN (smoothelin)
- G3BP1 (G3BP stress granule assembly factor 1)
- MYLK (myosin light chain kinase)
- MYL6 (myosin light chain 6)
- RPL3 (ribosomal protein L3)
- RSRC2 (arginine and serine rich coiled-coil 2)
- CBFA2T2 (CBFA2/RUNX1 partner transcriptional co-repressor 2)
- PTPRM (protein tyrosine phosphatase receptor type M)
- TPM2 (tropomyosin 2)
- PLEC (plectin)
- SNW1 (SNW domain containing 1)
- GRB10 (growth factor receptor bound protein 10)
- COL5A1 (collagen type V alpha 1 chain)
- HNRNPU (heterogeneous nuclear ribonucleoprotein U)
- RPS27 (ribosomal protein S27)
- ZC3H12A (zinc finger CCCH-type containing 12A)
- RPS19 (ribosomal protein S19)
- RNF213 (ring finger protein 213)
- LRBA (LPS responsive beige-like anchor protein)
- LAMB3 (laminin subunit beta 3)
- YWHAG (tyrosine 3-monooxygenase/tryptophan 5-monooxygenase activation protein gamma)
- RB1CC1 (RB1 inducible coiled-coil 1)
- HNRNPD (heterogeneous nuclear ribonucleoprotein D)
- RBFOX2 (RNA binding fox-1 homolog 2)
- YTHDC1 (YTH N6-methyladenosine RNA binding protein C1)
- CPAP (centrosome assembly and centriole elongation protein)
- MAP4K3 (mitogen-activated protein kinase kinase kinase kinase 3)
- ARHGEF10 (Rho guanine nucleotide exchange factor 10)
- FEM1C (fem-1 homolog C)
- SPARC (secreted protein acidic and cysteine rich)
- ADAR (adenosine deaminase RNA specific)
- BTBD9 (BTB domain containing 9)
- PNN (pinin, desmosome associated protein)
- VPS72 (vacuolar protein sorting 72 homolog)
- RPL12 (ribosomal protein L12)
- SMAD3 (SMAD family member 3)

Decreased expression (100):
- GAPDH (glyceraldehyde-3-phosphate dehydrogenase)
- HSPA5 (heat shock protein family A (Hsp70) member 5)
- TGFBI (transforming growth factor beta induced)
- VIM (vimentin)
- TIMP3 (TIMP metallopeptidase inhibitor 3)
- GBE1 (1,4-alpha-glucan branching enzyme 1)
- AKAP9 (A-kinase anchoring protein 9)
- ATP13A3 (ATPase 13A3)
- LOX (lysyl oxidase)
- ERO1A (endoplasmic reticulum oxidoreductase 1 alpha)
- GOLGA4 (golgin A4)
- SEMA5A (semaphorin 5A)
- CALD1 (caldesmon 1)
- GLIS3 (GLIS family zinc finger 3)
- SEPTIN7 (septin 7)
- ROBO1 (roundabout guidance receptor 1)
- VCL (vinculin)
- CANX (calnexin)
- SLC16A1 (solute carrier family 16 member 1)
- AP3B1 (adaptor related protein complex 3 subunit beta 1)
- SSBP2 (single stranded DNA binding protein 2)
- HYCC1 (hyccin PI4KA lipid kinase complex subunit 1)
- TPT1 (tumor protein, translationally-controlled 1)
- UBE2H (ubiquitin conjugating enzyme E2 H)
- RABGEF1 (RAB guanine nucleotide exchange factor 1)
- FN1 (fibronectin 1)
- TFPI (tissue factor pathway inhibitor)
- NAMPT (nicotinamide phosphoribosyltransferase)
- CXCL8 (C-X-C motif chemokine ligand 8)
- UBC (ubiquitin C)
- NIPBL (NIPBL cohesin loading factor)
- MEF2A (myocyte enhancer factor 2A)
- TAX1BP1 (Tax1 binding protein 1)
- SERPINE2 (serpin family E member 2)
- CYP1B1 (cytochrome P450 family 1 subfamily B member 1)
- PAN3 (poly(A) specific ribonuclease subunit PAN3)
- COL1A2 (collagen type I alpha 2 chain)
- HIBADH (3-hydroxyisobutyrate dehydrogenase)
- LMAN1 (lectin, mannose binding 1)
- NOP58 (NOP58 ribonucleoprotein)
- MBD5 (methyl-CpG binding domain protein 5)
- SLC8A1 (solute carrier family 8 member A1)
- WASF2 (WASP family member 2)
- ZBTB20 (zinc finger and BTB domain containing 20)
- TMEM158 (transmembrane protein 158)
- ANKRD12 (ankyrin repeat domain 12)
- TPST1 (tyrosylprotein sulfotransferase 1)
- ZFC3H1 (zinc finger C3H1-type containing)
- P4HA2 (prolyl 4-hydroxylase subunit alpha 2)
- RTN4 (reticulon 4)
- ERRFI1 (ERBB receptor feedback inhibitor 1)
- KANSL1 (KAT8 regulatory NSL complex subunit 1)
- MAP4 (microtubule associated protein 4)
- CD44 (CD44 molecule (IN blood group))
- EPAS1 (endothelial PAS domain protein 1)
- PRELID2 (PRELI domain containing 2)
- GNAS (GNAS complex locus)
- PTPN14 (protein tyrosine phosphatase non-receptor type 14)
- TOP2A (DNA topoisomerase II alpha)
- GCC2 (GRIP and coiled-coil domain containing 2)
- TMEM165 (transmembrane protein 165)
- LUC7L2 (LUC7 like 2, pre-mRNA splicing factor)
- ANKRD28 (ankyrin repeat domain 28)
- ASCC3 (activating signal cointegrator 1 complex subunit 3)
- IMMP2L (inner mitochondrial membrane peptidase subunit 2)
- MKLN1 (muskelin 1)
- HSP90AA1 (heat shock protein 90 alpha family class A member 1)
- MARCHF6 (membrane associated ring-CH-type finger 6)
- CALU (calumenin)
- SEC24D (SEC24 homolog D, COPII component)
- HIF1A (hypoxia inducible factor 1 subunit alpha)
- DCBLD2 (discoidin, CUB and LCCL domain containing 2)
- AHNAK (AHNAK nucleoprotein)
- S100A10 (S100 calcium binding protein A10)
- DPYD (dihydropyrimidine dehydrogenase)
- YWHAZ (tyrosine 3-monooxygenase/tryptophan 5-monooxygenase activation protein zeta)
- FNDC3B (fibronectin type III domain containing 3B)
- GLS2 (glutaminase 2)
- SCLT1 (sodium channel and clathrin linker 1)
- HIP1 (huntingtin interacting protein 1)
- AVL9 (AVL9 cell migration associated)
- TAF1D (TATA-box binding protein associated factor, RNA polymerase I subunit D)
- MAPK8 (mitogen-activated protein kinase 8)
- TAS2R14 (taste 2 receptor member 14)
- ABCA1 (ATP binding cassette subfamily A member 1)
- DNAH11 (dynein axonemal heavy chain 11)
- FAM20C (FAM20C golgi associated secretory pathway kinase)
- NRXN3 (neurexin 3)
- MYCBP2 (MYC binding protein 2)
- MATR3 (matrin 3)
- HPCAL1 (hippocalcin like 1)
- RRBP1 (ribosome binding protein 1)
- SEC22A (SEC22 homolog A, vesicle trafficking protein)
- ERC2 (ELKS/RAB6-interacting/CAST family member 2)
- PDPK1 (3-phosphoinositide dependent protein kinase 1)
- RUNX1 (RUNX family transcription factor 1)
- ZC3H15 (zinc finger CCCH-type containing 15)
- TANC1 (tetratricopeptide repeat, ankyrin repeat and coiled-coil containing 1)
- ARHGAP24 (Rho GTPase activating protein 24)
- SMURF2 (SMAD specific E3 ubiquitin protein ligase 2)

Gene list: Fumaric acid_SW 1088
Fumaric acid perturbation in SW 1088 cell line (Tahoe Therapeutics)
